Organism: Homo sapiens
Source: Enrichr library L1000 Kinase and GPCR Perturbations
Set type: genes differentially expressed after knockdown, knockout, mutation or overexpression of the named gene
Resource: https://clue.io/

Up-regulated or higher (300):
NENF, ZNF446, BFSP2, ZBTB22, BCL7C, RXFP3, NEUROG3, SDK2, CD2BP2, HYAL3, MTRF1L, ETV7, RPL7, EPHB3, HHIPL2, SNCB, MYO15A, SAFB2, TSKS, APBB3, TCL6, B3GNT4, PDIA2, GPR135, CDX1,
TFDP3, SSTR5, SMIM14, NT5M, TMEM238L, CCT5, CCDC40, ZNF576, FOXD2, PHF1, RUNX2, KCTD2, HEXA-AS1, SIX5, GNPTAB, EFR3B, HDAC6, HEXA, EFNA4, DMWD, NEU2, SPTBN4, TTC38, GRK4, ZNF771,
TBX1, BUB1B, HS3ST3B1, PKDREJ, LRRC3, RAP1GAP, KCNQ4, GBX1, SLC25A42, F2RL3, PHKG2, ARHGEF11, TBC1D29P, SIK2, TP53BP1, UBE2O, LY6G6E, OR2F1, GPR31, DPY19L1, GRM8, SLC49A3, POU3F3, VPS9D1, ZNF358,
GDNF, EPHB2, ZBP1, MEF2D, MAP2K5, ERC2-IT1, TRPA1, CCDC87, LFNG, FNDC8, NAGLU, PSG1, INF2, TIMM50, TBC1D2B, KPNA5, CLDN11, IDUA, CCS, MRM1, DDOST, GPR68, PPY2P, ADCY6, LMF1,
DOC2B, RETREG2, LINC03124, USP22, CXCL2, ARPIN, ASCL2, EPB41L1, SMG6, SCIN, BMP4, ETV2, ARSF, GRTP1, GRM1, SUGP1, ZHX3, HOOK2, MFSD11, ID2B, LZTR1, MUS81, BAIAP2, PTGS2, OR7E24,
TMEM161A, DNAAF8, STX4, ZNF385D, SHARPIN, OR7A10, ROBO4, CEMP1, LRRC14, STAP2, MEGF8, BRF1, PCDHA5, TRPC7, BOK, RHBDL1, ATN1, C6orf47, C14ORF56, PODXL2, TMEM94, NXPH3, TREH, GML, NEUROD2,
RBPJL, SLC25A30, FAM66D, NUBP2, MGAT3, GLP2R, C1orf216, MC2R, IL23A, DAB1, H6PD, RNPEPL1, PSG7, PDGFB, LY6G6D, TPT1, CROCC, SSTR1, FN3K, LTB4R2, SLC12A9, ASIC3, DRD3, CACNA1B, SYT12,
WSCD2, SHANK1, PIWIL2, FBXW10B, RGS6, RBMXL2, GRIN2C, CTIF, KIF3C, ZFTRAF1, TRMT2A, SLC34A1, MAPK4, SMAD6, UNC45A, GPR162, ASIC4, MGC2752, P2RX3, OR12D2, MGAT5, FBXO24, FOXC2, APBA3, AMH,
KCND3, SIRT4, NHERF4, CDX2, SEMA3D, SLC26A1, FLJ11292, OR10C1, GCKR, SLC35E1, PSG4, MYO7B, TUBG2, HOXD9, SLC43A1, CCDC106, PLA2R1, SYK, FAM3A, WRNIP1, WNT2B, CHRNA4, WDTC1, RAC1, WDR7,
PHLDB1, E2F2, FOXL1, KLHL35, DDX43, CEP112, FLCN, DHX58, SMARCC2, CLIP3, NOS2, SQOR, FBXL15, TNIP3, PIGQ, SLC6A7, CCL7, ASPHD1, FOXB1, CLUL1, CRHR2, POMC, TAF1C, ADGRE3, MTMR8,
OR5I1, CC2D1A, CEACAM4, TBX4, LOC729164, DLX4, GPR153, AGL, GUCY2C, DENND2A, SYF2, DCLK2, SPAG7, TACR1, ZIC4, RXRB, UBXN6, P2RY1, RPL37, ZNF696, PRLH, C5AR2, PIP5K1C, STAG3L1, MRC2,
IGLV6-57, CD101, CADM4, PGRMC2, TNXB, LRFN3, GPR45, TCP10L, SLC4A8, NEUROG1, PMS2P4, DOCK9, AOC4P, HGC6.3, ATF5, TBX6, GP9, ABCC8, GP6, CACNA1G, P2RX6, IER3IP1, SEMA4G, HIF1A, IGH

Down-regulated or lower (300):
ABCG5, ABRAXAS2, ACP1, ACSM1, ACTB, ANAPC10, ANKMY1, ANKRD26, API5, APOL5, ARF4, ARHGAP11A, ARHGAP5, ARK2N, ARMC8, ARNT2, ASIC2, ASTE1, ATAD5, ATP6V1D, ATXN8OS, B4GALT6, BMP10, BMP8B, BTNL2,
BUB1, C8B, CACNG1, CALM2, CAMK2A, CAMK4, CAMSAP1, CCDC33, CCL16, CCNT1, CCNT2, CDC14A, CDC20, CENPO, CENPS, CEP162, CEP41, CEP72, CEP97, CFAP44, CFAP45, CFAP74, CGGBP1, CHRM2, CINP,
CLCN5, CRISP1, CSTF1, CTAGE11P, CTCF, CUL2, DARS2, DCAF1, DCLRE1B, DDX28, DGCR5, DHX34, DIDO1, DLGAP2, DNAH6, DRG1, DTWD1, DUS2, DUSP12, DUX4L8, DZIP3, EDRF1, EHMT1, EPB41, ETV3,
EXOC6B, EXOSC2, FAM204A, FAM215A, FAM224A, FASTKD2, FBXO22, FIRRM, FNTB, FOXN1, FUBP1, G3BP2, GABPB1, GABRR2, GAS8-AS1, GATB, GCNT4, GEMIN8, GFOD2, GGA2, GID8, GIN1, GJA1, GJA8, GLE1,
GLRA1, GLRX3, GMEB2, GNAS, GPX5, GRK2, GSTCD, GTF3C5, GUCA1B, GUF1, HCG4B, HEYL, HMGCS1, HNRNPA3P1, HRH4, HS6ST1, HYDIN, IL12A, IL21, KCNG1, KCNQ3, KIAA0087, KIAA0509, KIF22, KLF12,
KLHL7, KRT35, KRT36, LDHB, LIMD1, LINC01587, LOC100129250, LOC100131825, LOC100287483, LOC100507619, LPAR4, LRAT, MAP3K10, MAP6D1, MAPK1, MARCHF7, MASP2, MAT2A, MBD2, MC5R, MCPH1, MED20, MLLT10, MPHOSPH6, MPL,
MRPL22, MRPL35, MRPS16, MTHFD2, MTHFSD, MTMR3, MUC8, MYCN, MYOZ3, NCBP1, NCLN, NCR1, NDUFA9, NDUFB6, NDUFV2, NF2, NFX1, NFYC, NIN, NLE1, NMBR, NME1, NOL10, NOL12, NR2C2,
NR2F6, NRF1, NSD3, NUP160, NUP50, NUP88, OR1G1, OR2F2, OR7A5, OXA1L, OXCT2, PADI4, PART1, PAXBP1, PCIF1, PCNA, PDS5A, PIAS2, PIK3C3, PIK3R4, PLA2G4A, PLK4, POLB, POLDIP3, POLR2D,
POP4, PRAMEF11, PRKCE, PRKD3, PSMB6, PSMC3IP, PSME4, PTCD2, PUM2, RAB28, RAD17, RAD51C, RAD54B, RBMY2FP, RFC1, RFX3, RGSL1, RHEB, RIF1, RPAIN, RPGR, RPL27, RPL9, RPLP0, RPS10,
RPS24, RPS3A, RRP7A, RTF2, SBNO1, SCAND2P, SEC14L3, SENP2, SENP5, SENP6, SIRT5, SKA1, SLC16A5, SLC25A17, SLITRK2, SMAD4, SMIM8, SMTN, SNRPA1, SNX13, SOHLH2, SPAG11A, SPAG11B, SPINT3, SRSF10,
SRSF7, SSX7, STAMBPL1, STMN3, SUPT20H, SUV39H2, TAF5, TAF6L, TAS2R16, TBL1Y, TCOF1, TESPA1, THOC5, TK1, TMOD2, TMSB10, TOP3A, TRIM27, TRIP11, TRMO, TRPV5, TTC21B, TTLL4, TTLL5, TUBGCP5,
TXNDC9, UBC, UCHL5, UCP3, ULK4, USP39, UTP11, WAPL, WDHD1, WWP2, XCR1, XRCC6, XYLB, ZCCHC4, ZKSCAN3, ZKSCAN8, ZMAT5, ZMIZ1, ZNF23, ZNF343, ZNF493, ZNF507, ZNF839, ZNF85, ZSWIM1

Gene list: GSK3A knockdown 96h A375
